# Il17rc KO mouse GSE48329 sample 2411

Organism: Mus musculus
Source: Enrichr library Gene Perturbations from GEO
Set type: genes differentially expressed after knockdown, knockout, mutation or overexpression of the named gene
Resource: http://www.ncbi.nlm.nih.gov/geo/

Up-regulated or higher (244):
Ddx28, 4930579K19Rik, Gm14295, Jchain, Miso1, Egln3, Sco1, Aqp3, Ryr1, Zfp68, Ero1a, Erap1, Mbip, Bhlhb9, Ccdc28b, Ankrd49, Il31ra, 1500011B03Rik, Slc7a2, H2bc12, 1700052K11Rik, Igf2bp2, AW209491, Hilpda, Hspa1a,
H2bc4, Ciita, Lrp12, Rnase6, Lpl, Klra16, Il7r, Plekho1, Dera, Fam217b, Chst12, Nudt2, Lhx2, Zfp433, Eif2s3y, Tnfrsf26, Gpcpd1, Fabp5, Gzma, Slc6a13, Cdk20, Wnt11, Gypc, Smim20, Selenbp1,
Ear10, Klra7, Cd209d, Gfi1b, Klra23, Klf9, Slc30a4, 1500009L16Rik, Dok2, S1pr5, Scd2, Iglc3, Tyw5, Timcc, Eno3, Smim5, Mgl2, Insl6, Ccnb1ip1, Lmo1, 1700012B09Rik, H2ac20, Rraga, Lgals1, Cyp7b1,
Ear3, F8a, Zfp960, Matcap2, Mrpl22, Dus2, Cbfa2t3, Cdk5r1, Cst7, Plin2, Upb1, Rnf113a1, Camk2g, Tnnt1, Arap2, Rab19, D830050J10Rik, Ss18l2, Edn1, Pparg, Psat1, Spp1, Efcab7, Bid, Kctd18,
E2f8, Clec2d, H4c6, 6230424C14Rik, Slc22a23, Rin2, Npy, Mgarp, H1f3, Prelid2, H2ac18, Pla2g12a, Timm8a1, BC064078, AI467606, Msantd4, S100a4, Clec2i, Plet1, Ppbp, Zfp958, Trap1a, Cd180, Pwp1, Gtsf1,
Crls1, Zfp51, Ly9, Klk1b11, Fam20c, C5ar2, Suox, Etfrf1, Rras2, Clec4b1, Ear7, Rnase2a, Clu, Ddx55, Egr2, Clcn5, Nrgn, 4930458B22Rik, Cystm1, Syne4, Dph7, Irag2, Cnr2, Klf10, Qpct,
Wwc1, Coil, Dyrk3, Gzmc, Wfs1, Ca6, Ptgir, Slc35b1, Cd36, Rhox5, Dhrs9, F7, Plxnd1, Tmem26, Apof, Sdhaf1, Gata3, Piwil2, H1f2, Rnf138, Or5b3, Cd209e, Atf5, Sec61b, Pdcd1lg2,
Aldh1a2, Zfp959, Ddx3y, Ccl17, Flvcr1, Cd200r1, Bcl6, Bcar3, Cpeb1, Batf3, Pls1, Ptpn22, H2-Q1, Exo5, Trmt10b, Cdh1, H2bc14, Tmem18, AW146154, Zfp637, 2010004M13Rik, Asgr2, Fabp4, Mucl1, Hebp1,
Plxdc1, Herpud1, Cd209a, Tbc1d16, Plxdc2, Zfp472, Ifnb1, Bnip3, Nudt17, Mtmr4, Spib, Serpinb6b, Zfp296, Rmp24, Mblac1, Ear1, Ca4, Ear6, Emp1, Slc27a3, Znhit6, Popdc2, B3galt4, Camkk1, Apol7c,
Ccl24, Zfp1009, Septin3, Ccnq, Hal, Oaf, Lig4, H2bc26, Hdac9, BC022687, Thtpa, Mrc1, Guca1a, Gatm, Prcd, Retnlg, Igf1, Trim36, Flrt2

Down-regulated or lower (356):
Cxcl5, Lrrc15, Adamtsl4, Osm, Efemp1, Nsg1, 4833414E09Rik, Scara3, BC100530, Npdc1, Camp, Sgce, A630081D01Rik, Serping1, Bst1, Robo4, Ackr1, Dusp6, Fkbp10, Chil4, Pcolce, Il4ra, Hbb-bt, Slc35b2, Col4a1,
Mmp23, Gpx8, Maff, Maged2, Lcn2, Axl, Col4a2, Dnase1l3, Mfsd2a, Pou5f2, Tmbim6, P3h1, Fibin, Depdc7, Lox, Lrrc17, Klrd1, Wwtr1, Igtp, Fkbp9, Gdap10, Serpinf1, 3110080O07Rik, Col5a2, Mfap5,
Spns2, Nbl1, Gas6, Neurl3, Gbp5, Saa3, Klra2, F11r, 2210408F21Rik, C2, Tcn2, Krt20, Mst1r, Col5a3, Twist2, Prg4, Pnpla7, Emcn, Rnase4, Serpind1, Egr1, Lamb1, Pla1a, Col1a2, Mxra8,
Asprv1, Pxdc1, Col5a1, Erdr1x, Oas1f, Slco3a1, Sox7, H2-K2, Acp5, Nid1, Calml4, Tnfaip6, Bach2, Txnrd1, Id3, Gadd45g, Slc12a7, Fbln2, Pdzrn3, Fstl1, Mmp3, Ly6e, Cxcl12, Trpv4, Angpt2,
Gbp3, Fpr2, Gbp4, Retsat, 2610027H17Rik, Postn, Selp, Chi3l1, Mmp2, Slc11a1, Fhod1, Rcn3, Igfbp7, Cyp2s1, Prss23, Gpr84, H2-Q7, Fcgrt, Oplah, Phyhd1, Pgghg, Spata13, Mfap2, Klc3, Vegfa,
Ccl4, Aldh1l1, Nid2, Ptgs2, Cfh, Snta1, Rnd1, Angptl4, Treml4, Gstm2, Bdh2, Cebpd, Pbx1, Bmp1, Adcy4, Icam1, Tap1, Csgalnact1, Ppic, Lrg1, Entpd2, Notch4, Pls3, Col18a1, Akr1b8,
Loxl2, Cstdc4, Vegfd, Depp1, Gzmf, Chil3, Klrk1, Cd72, Fpr1, Ly6a, Slco2b1, S100a9, Ctsk, Serpine1, Krt23, Loxl1, Spint1, Col14a1, Klrb1a, Il2rg, Pnrc1, Creld1, Scarf1, Stfa2l1, Nrp2,
Marchf8, Sfrp2, Mmp9, Antxr1, Klrb1b, 4732465E10Rik, Hspb8, Pon3, Has1, Prdx5, Calhm6, Maged1, Wfdc21, Lgals3bp, Cbr2, Adamts4, Tie1, Myct1, Tmem45a, Lgi2, Cd34, Sfrp4, Gbp7, Eps8, Tnc,
Ogn, Gja1, Fermt2, Mmp10, Prokr2, H2-K1, Thbs2, 6330407A03Rik, Dusp16, Timp2, Ngp, Pamr1, Msantd3, Gabarapl1, Col3a1, Smox, Slc16a3, Ier3, Aqp1, Clmp, Il33, Itgal, Sulf1, Ecm1, Ecscr,
Lum, 6720473M08Rik, Cxcl14, Egfl7, Spry1, Arhgdib, Tnfsfm13, Fhl1, Gpr162, Saa1, Fam110d, Abcc3, Sp140l1, Slc9b2, Serpina3n, Snai1, Vegfc, H2-Q5, S1pr1, Smpdl3b, Il23a, D230015J17Rik, Cthrc1, Lrrn4cl, Itpkc,
Adgra3, Thbs3, Lamc1, Ly6f, Sqstm1, Gk, Dcn, Cp, 4930588G05Rik, Grem2, IL1F9, Klra8, Tk1, Cd38, Il17ra, C4b, Tspan6, Atp6v1e1, Itgb5, Il18, Mmrn2, Batf2, Nfatc1, Tsc22d1, Pdgfra,
Lyve1, Lpcat2, Tm4sf1, Cmtm8, Hnmt, Csta1, Galnt16, Pltp, Plpp3, Il11, Fbn1, Sele, Ddah1, Col1a1, C330006P03Rik, S100a8, Rbp4, Phlda1, Il6, Ptx3, Lmcd1, Ramp2, Gpx3, Pak1, Gstt1,
Klri2, Mfap4, Dppa3, Prnd, Stfa1, Xist, Pdgfa, Sparc, Sod2, Hspg2, Fosl1, Slc25a33, Ltf, Cyb561, F3, Iigp1, Tnfsf4, Srpx2, Fcna, Nrg1, Pla2g7, Cd14, Frat2, Gbp6, Ubd,
Arf1, Fndc1, 8030431J09Rik, Gfpt2, Parp10, Entpd3, Grina, Ccn1, Slc6a4, Lbp, Csf3, Dusp2, Tifa, Mcam, Serpinh1, Sparcl1, Prr5l, Ackr3, Zfp521, Bend4, Htra1, Procr, Col6a1, Entpd1, Chst1,
Rac3, Serinc3, Or5ak4, Rarres2, Spon1, Gpx7

Study: GSE48329
